# CPC006 RMGI 6H-azd8055-10.0

Organism: Homo sapiens
Source: Enrichr library LINCS L1000 Chem Pert
Set type: genes differentially expressed after treatment with a drug or compound
Resource: https://clue.io/

Up-regulated or higher (78):
ACTB, ACTL8, ADAM20, AGK, AKIRIN2-AS1, ALDH4A1, ALDOB, ANAPC5, ANGPT2, ANXA2P2, ARID1A, ATP2A3, AURKB, BABAM2, BCAR3, BLK, BLNK, BLOC1S1, BMAL1, BMERB1, BMP10, C11orf71, C1orf35, C1orf54, CALML3,
CAPN1, CAPN10, CAPRIN1, CCKBR, CCNA2, CCPG1, CDO1, CGREF1, CLDN15, CRYZ, CSNK1G1, CYP51A1, DDX52, DENR, DERA, DHRS12, DHX9, DNAH3, DNPEP, DPT, EBP, EHD2, ERG, FLT1, FOXG1,
FUBP1, GNAI3, GPER1, HESX1, IFI44L, ITPKA, KCNK10, KIF15, KIF22, KIF2C, LAG3, LRPAP1, NR0B1, NRXN3, PAGR1, PIK3R3, PIP4K2B, PKP3, PRCP, PSMA7, SEC63, SPACA9, SQSTM1, TM4SF1, ZNF473,
ZNF787, ZNF862, ZNHIT3

Down-regulated or lower (106):
ABCA5, ABCA6, ABCF2, ACAA2, ACKR1, ADAM17, ADAP2, ADH5, ADRA1A, ALX3, ANKRD12, AP1M2, API5, APMAP, ARHGAP35, ARPC2, ASB4, ASF1A, ASMT, ASMTL, ATG3, ATG9A, B3GALT1, BBS4, BMP3,
BNC2, CAPG, CASKIN2, CCHCR1, CCKAR, CD164, CD81, CD86, CDC14B, CDC23, CDHR1, CLCNKB, CLEC7A, CLN3, CPOX, CREB1, CREB3L1, CTSE, DIP2C, DKFZP434A062, DNAH17, DNAI2, DNAJC4, DPF2, DPY19L2P2,
DSG2, EED, EIF5A, ENDOU, ENPP1, EP300, EPS8, ERGIC3, ERLIN1, FAM149B1, FAM153A, FKBP4, FOXC2, GJB3, H2BC8, HEBP1, HEMK1, HLA-DRA, HLF, HLTF, HRC, IGFBP1, IGFBP2, IGFBP6, IL21R,
KCND3, L1CAM, LHX2, LINC01565, LPGAT1, MACF1, METTL4, MYO1F, NPAT, NPBWR2, NRG1, NRXN2, OGT, PDIA6, PMP22, PMS2P5, PRDX6, PTGER4, RAB11FIP2, RAP1GAP, RARB, RBCK1, RFC5, RPAP1, SH3BP5,
SKIC2, TBX10, TMEM161A, TMEM230, TRIB3, UBE3B
